# TRPM2

Organism: Homo sapiens
Source: Harmonizome dataset LINCS L1000 CMAP CRISPR Knockout Consensus Signatures
Set type: gene perturbation
Association: gene-gene associations by differential expression of gene A following perturbation of gene B
Measurement: gene expression by L1000 assay

transient receptor potential cation channel, subfamily M, member 2. The protein encoded by this gene is a calcium-permeable cation channel that is regulated by free intracellular ADP-ribose. The encoded protein is activated by oxidative stress and confers susceptibility to cell death. Several alternatively spliced transcript variants of this gene have been described, but their full-length nature is not known. [provided by RefSeq, Jul 2008] (NCBI Entrez Gene Database, 7226)

Increased expression (249):
RPS4Y1 CASP10 EIF1AY PCK2 ALDH1A1 TPSAB1 FABP1 LGR5 COMP LGALS1 KRT20 PRR7 MFAP5 SMAD7 DYNLL1 CTSK CTSZ OLFM4 REG3A ZBTB20 LGALS4 TFF3 TSPAN8 CCL20 ELN
TYMS GAS6 SPINK1 NSG1 PRUNE2 CEACAM5 KDM5D ZDHHC11 APOD HEPH CRISPLD2 CDH17 ACP5 CPA3 LGALS13 CD38 COL14A1 ZSCAN18 DPEP1 ACSL5 SERPINF1 LOXL1 RNASE1 AZGP1 CRIP1
LEF1 C1S H1-0 LGALS2 GPX2 DHRS2 AGR2 GARS1 PTGDS LSM5 CDC42EP3 NBL1 SRC FBLN5 SFRP4 ABCB1 AOC1 CCL19 CLDN3 ASNS MMP3 GPA33 MFHAS1 DUSP5 MAD2L1
EPB41L3 TSPAN4 LYZ CDC20 CCN2 CENPU PLA2G2A SLC67A1 REG1B NECTIN3 LCN2 REG1A MYH2 ISLR ACE2 SLC26A3 SPON1 CCP110 METRN UBE2S CLIC5 DACH1 ADRB2 DPT DDX3Y
AKR1C3 ANPEP APOA1 PTPRD ZBTB18 ZFPM2 TAGLN NSMF SPON2 ATF3 P2RY14 COL6A2 PTP4A3 RNF19B CDK8 S100A6 CXCL14 ATP10B CRY1 PTP4A2 SLAMF7 SUB1 TARS1 AEBP1 NDC80
PUF60 ATP8A1 JAM3 SEPTIN11 MDK H2BC12 IFI6 GREM1 CCNA2 QPCT GLS SYNE1 MAP2K2 GMPR MAGED1 ALDH3A1 DCN IRF7 SLC39A4 CLCA1 MEOX1 APOB COL6A3 MAPKAPK5 CHST12
LCK MELK CRYAB NEDD4 DEFA6 GIMAP6 MT1M PGGHG ZBTB10 LEPR KRAS JUND ADAMDEC1 SQLE ANK2 SI BIN1 TARP PTGIS ZWINT PDLIM2 MARCKSL1 COLEC12 HMGB1 SAMSN1
IFI35 HAS2 FGFR1 NAT1 PLS1 CILP STAT4 PDLIM3 CAVIN1 SPOP HSPA2 TST RHOB SLC27A2 LRRC15 LAPTM4B MYO1D NELL2 PLXNC1 THBS4 GALC DEFA5 CDKN3 ALDH1A2 H2AZ1
CHFR GRSF1 PDGFRA DNAJB6 CD69 CFB FBLN2 MEP1A ITGA6 ALDH2 ENC1 KRT19 PCP4 MSANTD2 RASA4 PRR5L AGA DDAH1 PLBD1 MRPL23 LMNA ITK MGST2 CD96 LDLRAD4
LAMP5 C1R PDGFRL SMTN BEX1 CCNB1 RAD21 TBX3 IGFBP4 SLC19A2 GGH TRAT1 PLGRKT ADARB1 SAMD4A DYNC1LI2 CDKN2A PPP2R5E YARS1 PAQR3 FERMT2 ADCY7 FHL1 ACTA1

Decreased expression (250):
XIC, SLPI, ARNT2, EIF2S3, OXA1L, CA2, KRT17, MEF2C, COG7, HSPA1A, KRT7, TACSTD2, L1CAM, CDK14, PTHLH, HILPDA, CYB5R2, IGSF3, PRSS21, SCGB2A1, GABRP, GDI2, CAV2, APEX1, SERPINA3,
SLC2A5, GALNT14, GANAB, COL4A5, RNASE2, PLA2G4A, PDE4B, KCNN4, GULP1, SLC6A14, JAG1, CD59, BCL11A, DNAJA3, LOXL2, MPHOSPH8, OFD1, SLC25A6, RPL10, TFPI, INHBB, ZNF395, ORC1, ELANE, PLK1,
UBE2E3, OBSL1, FGG, NRGN, S100A7, IKZF1, DNAJB9, XPO7, S100A2, CHST15, LINC00623, USP9X, ZNF589, MPZL2, NPIPB3, S100A8, DEFB1, CST6, RSL1D1, COCH, GJA1, TARBP1, SLC2A1, CETN2, NPY1R,
GPRC5A, CAMK2N1, RNASE3, STEAP3, NVL, PDE2A, LTF, SH3BGRL, GUCY2C, SMC1A, RUNX1, CLDN10, STOM, YPEL5, CASP2, SLC4A1, FOXC1, EIF4B, PLCG2, NETO2, GRB14, EFHD1, UFC1, MUC5B, KRT81,
EFNA5, BLNK, PRB4, ARMCX2, CANX, RBBP7, DMD, SLC5A6, GOLM1, HACD3, TRMT2B, HSP90B2P, PRB1, ST13, PITX1, AKAP9, GAP43, SSR3, TRPS1, MUC5AC, ALPP, BAMBI, EZR, RGCC, EPRS1,
LDOC1, TFAP2C, CRABP1, CAST, CELSR1, EFEMP1, DDX42, ABCG1, AZU1, ATP6V1A, SUSD4, FCN3, MEIS2, RPS14P3, HAL, SHROOM2, MEIS1, TNFSF10, LRRC17, ARHGAP32, TBX2, PAPSS2, PFKFB3, WFDC2, DUSP11,
PLOD2, PAX5, SNHG32, MAP4K4, MS4A1, PDZD2, CD40, CXCR5, MAFB, NEAT1, BPIFA1, RREB1, CNOT4, SOX11, SERPINB4, C14orf132, SLC6A8, CDH13, COL7A1, EHBP1, ANO1, FKBP4, MPO, KRT6B, LITAF,
MCL1, OSMR, PDE8B, CIAO3, CSF3R, HLA-DOB, SERPINB3, RNASET2, EYA2, SEMA3A, TPD52L1, PRKX, CA12, LRP2, EHHADH, IGF2BP3, VAMP8, STX7, MECOM, ATP6V1F, HSP90AB1, SFTPC, ALPL, ZNF185, RGS10,
VASH2, PPP1R3C, PROM1, LYN, TBXA2R, PBX3, PDIA6, RPL14, RDX, PHLDA1, THBD, SRGN, ENSA, GPI, PTPRZ1, NBEA, GALNT7, MICA, ELF5, BPHL, AQP4, INSR, ALDH5A1, GRHPR, MBOAT7,
ALDH1A3, USP34, PPME1, GRB7, NAGK, TKTL1, MPV17, DST, CX3CR1, PJA2, ZIC1, RAB1A, PPBP, MTUS1, GNAS, LAPTM4A, DAZAP2, NMD3, ADM, NCKAP1L, CNTN1, PKD1P1, TMEM132A, ACSL3, DDR2

Link: https://ncbi.nlm.nih.gov/gene/7226
